Clonidine (hydrochloride)_HEC-1-A
Homo sapiens, Harmonizome dataset Tahoe Therapeutics Tahoe 100M Perturbation Atlas

Clonidine (hydrochloride) perturbation in HEC-1-A cell line (Tahoe Therapeutics)

Set type: drug perturbation
Association: gene-drug perturbation associations by differential expression of gene following drug perturbation
Measurement: gene expression by RNA-seq

Increased expression (100):
- MYH9 (myosin heavy chain 9)
- MT2A (metallothionein 2A)
- HNRNPA2B1 (heterogeneous nuclear ribonucleoprotein A2/B1)
- TMSB10 (thymosin beta 10)
- HNRNPH1 (heterogeneous nuclear ribonucleoprotein H1)
- RPL35A (ribosomal protein L35a)
- PLEC (plectin)
- RPS19 (ribosomal protein S19)
- HSP90AA1 (heat shock protein 90 alpha family class A member 1)
- FLNA (filamin A)
- TJP1 (tight junction protein 1)
- TOP2A (DNA topoisomerase II alpha)
- NUCKS1 (nuclear casein kinase and cyclin dependent kinase substrate 1)
- LAMB3 (laminin subunit beta 3)
- RPL23 (ribosomal protein L23)
- CALM2 (calmodulin 2)
- SMC4 (structural maintenance of chromosomes 4)
- RPS12 (ribosomal protein S12)
- RPL12 (ribosomal protein L12)
- TPT1 (tumor protein, translationally-controlled 1)
- INTS6 (integrator complex subunit 6)
- BCAR3 (BCAR3 adaptor protein, NSP family member)
- MPRIP (myosin phosphatase Rho interacting protein)
- CENPF (centromere protein F)
- SMAD3 (SMAD family member 3)
- ACTN4 (actinin alpha 4)
- RPS2 (ribosomal protein S2)
- B2M (beta-2-microglobulin)
- PDE4D (phosphodiesterase 4D)
- RPL9 (ribosomal protein L9)
- H1-4 (H1.4 linker histone, cluster member)
- CYBA (cytochrome b-245 alpha chain)
- MT1X (metallothionein 1X)
- RPS3 (ribosomal protein S3)
- ANKRD36 (ankyrin repeat domain 36)
- TPI1 (triosephosphate isomerase 1)
- RPL3 (ribosomal protein L3)
- MYL6 (myosin light chain 6)
- CALM1 (calmodulin 1)
- SMC1A (structural maintenance of chromosomes 1A)
- RPS8 (ribosomal protein S8)
- ECT2 (epithelial cell transforming 2)
- SPTAN1 (spectrin alpha, non-erythrocytic 1)
- RPL18 (ribosomal protein L18)
- CBX3 (chromobox 3)
- RPSA (ribosomal protein SA)
- PSMA7 (proteasome 20S subunit alpha 7)
- HNRNPA1 (heterogeneous nuclear ribonucleoprotein A1)
- NUMA1 (nuclear mitotic apparatus protein 1)
- RPL26 (ribosomal protein L26)
- PABPN1 (poly(A) binding protein nuclear 1)
- COG6 (component of oligomeric golgi complex 6)
- AFDN (afadin, adherens junction formation factor)
- SFPQ (splicing factor proline and glutamine rich)
- EIF5B (eukaryotic translation initiation factor 5B)
- BOD1L1 (biorientation of chromosomes in cell division 1 like 1)
- PRRC2C (proline rich coiled-coil 2C)
- SETX (senataxin)
- ASPH (aspartate beta-hydroxylase)
- SRSF5 (serine and arginine rich splicing factor 5)
- RPS9 (ribosomal protein S9)
- PLEKHA6 (pleckstrin homology domain containing A6)
- IER2 (immediate early response 2)
- RPL35 (ribosomal protein L35)
- NAP1L1 (nucleosome assembly protein 1 like 1)
- PA2G4 (proliferation-associated 2G4)
- ADARB1 (adenosine deaminase RNA specific B1)
- MAMLD1 (mastermind like domain containing 1)
- CDK5RAP2 (CDK5 regulatory subunit associated protein 2)
- RPL11 (ribosomal protein L11)
- CSNK1A1 (casein kinase 1 alpha 1)
- CIP2A (cellular inhibitor of PP2A)
- APOL1 (apolipoprotein L1)
- RPL34 (ribosomal protein L34)
- RPS27A (ribosomal protein S27a)
- MYL12A (myosin light chain 12A)
- DDX5 (DEAD-box helicase 5)
- MYL12B (myosin light chain 12B)
- CTNND1 (catenin delta 1)
- AKAP12 (A-kinase anchoring protein 12)
- RPL37A (ribosomal protein L37a)
- ASPM (assembly factor for spindle microtubules)
- UQCRB (ubiquinol-cytochrome c reductase binding protein)
- HMGB2 (high mobility group box 2)
- CPNE1 (copine 1)
- RPS21 (ribosomal protein S21)
- PABPC4 (poly(A) binding protein cytoplasmic 4)
- BCL2L1 (BCL2 like 1)
- HIVEP2 (HIVEP zinc finger 2)
- SRRM2 (serine/arginine repetitive matrix 2)
- HMGB1 (high mobility group box 1)
- LUC7L3 (LUC7 like 3 pre-mRNA splicing factor)
- RPL23A (ribosomal protein L23a)
- PCBD2 (pterin-4 alpha-carbinolamine dehydratase 2)
- REV3L (REV3 like, DNA directed polymerase zeta catalytic subunit)
- ACTN1 (actinin alpha 1)
- HNRNPU (heterogeneous nuclear ribonucleoprotein U)
- COX6C (cytochrome c oxidase subunit 6C)
- ENO2 (enolase 2)
- ATP5MK (ATP synthase membrane subunit k)

Decreased expression (100):
IGFBP3, HSPA5, GAPDH, UBE2E2, SIPA1L3, GBE1, AHNAK, LDHA, ANXA2, HSP90B1, P4HA1, EGFR, LIMCH1, FLNB, APP, TPM4, FNDC3B, DCBLD2, BICD1, ERO1A, ZBTB20, SSH2, RBMS3, LPP, ZNF292,
NDRG1, RAD51B, NF1, AGAP1, ANKRD10, FTH1, PDIA3, CCND1, TBL1XR1, TBC1D5, BBX, FNIP1, SBF2, MBD5, SLC25A36, TANC2, MAP4, PATJ, JMJD1C, MAP3K2, TXNRD1, FBXL2, CANX, TNFRSF10B, ERRFI1,
PTK2, DSCAML1, LRBA, TAOK1, PKM, EEF2, FGD4, PSD3, DLC1, LAMA4, CDCP1, HELZ, TPD52, RLF, MINDY2, CLINT1, RUNX1, EREG, IGF2BP2, BHLHE40, ACACA, BMPR2, GPRC5A, NUFIP2, SETD2,
EMP1, PCED1B, MAML2, RAB7A, NPEPPS, PARD3, ZNF609, ASH1L, PHLDB2, SCD, GNPDA1, EPB41L2, ABCC3, SLMAP, CALR, UBC, ENO1, SVIL, KMT2C, WDR45B, ITGA3, RHOA, FRAS1, MATR3, LOC112694756
